Polymerase Ii-Associated Phosphorylation Paused GSE62171 1
Homo sapiens, Enrichr library RNAseq Automatic GEO Signatures Human

Study: GSE62171
Set type: genes differentially expressed between conditions of a GEO RNA-seq study

Up-regulated or higher (250):
RTEL1-TNFRSF6B MYH15 GAS7 H4C14 CD14 UBASH3B RP11-295K3.1 VSIG4 WNK4 PAQR6 TGFBR2 RTL3 MMP9 ZFP36L1 TLR4 RNASEH1P1 SELENBP1 TXNIP IL1B BCL3 LFNG H3C14 PLEKHO2 BCAS3 SPTBN5
IGLV1-51 ADORA3 H1-0 CA14 CFP IFITM10 CCR10 H3C15 ATP8B1 METRNL TRIB1 HEXIM1 DRC5 PTGDS TGM2 IKBKGP1 TOB1 CYRIA ABTB1 FCAR PCDHAC2 SPRED3 AOC3 SEMA7A CRISPLD2
SPSB1 AC007192.4 IFIT2 B3GNT4 C3orf62 FBXO25 EVI2B SPARC ARRDC4 KIAA0513 MKNK2 PKD1L1 ZDHHC11 IL10RA YAP1P1 RP11-544M22.13 ABHD5 SH3BP5 H2BC21 PHLDA2 RTL5 MAFB PVRIG2P CHIT1 CTD-3214H19.16
GFRA2 EVI2A CLDN12 SLC7A7 MPO AP3B2 C3AR1 JUN MUC20P1 TOB2 SERTAD1 DLL4 MUC20 RP5-994D16.11 BMF TWF1 KCND1 CTSB FAM43A H2BC19P DISP1 STAT2 FUCA1 BAIAP3 LRRC25
RP13-582O9.6 ADAM9 DCUN1D3 CTC-432M15.3 PLD3 IFI6 SLC5A2 C1orf115 DEPP1 TAGAP GALNT4 DMPK KLF2 EHD2 KDM7A SGK1 VAT1L MMP2 SERPINI1 ADCY4 CYP1B1 H2BC20P TBC1D2 IER2 GBP2
ZNF8-ERVK3-1 H2AC11 BCL6 SLC37A2 MT2A BCL2L11 HELZ2 THEMIS2 H4C15 SESN1 ABTB2 TNXB MICALL2 TNFSF13B PLXNA3 GJC2 KLHL24 MAPK8IP2 H2BC18 KCNJ2 AHNAK2 RAB3C FAM53C COL7A1 CYBB
H2AC6 CD53 CALCOCO1 GAL3ST1 ARL4D FOXO4 HERC6 SNAI1 ARID3C PNRC1 SOCS1 TNFRSF10B ENC1 CDKN1A CLIP2 ITGA5 PNPLA8 ADA2 EGR3 DMWD ZCCHC24 HBP1 TMEM38A SLC43A2 ITGAM
DEF8 NHERF1 MYD88 TEP1 ZMAT3 ABCC5 CD36 NATD1 ITGAX LYN EOMES PRR34 H2AC19 ELOA TNFSF9 RP11-887P2.3 VASN TP53INP1 ZNF497 F11R DUSP6 IER5L APC2 CEBPE RHOB
EFCAB12 FOS ZFYVE1 VIM MYO1E DRC10 REXO1L2P CDKN1C KIF13A TLR5 FGF17 PIP4K2C SNN PLBD2 PSPN GPX3 DYNLL2 RAB11FIP1 KLF10 NXF1 AOC2 ZNF703 AC068533.7 AP4S1 LILRB2
NGFR EPAS1 PBXIP1 BTG2 L1CAM CTSL CDC42EP4 RP11-500M8.7 PLAU CFB SEC23A SSPOP PPP1R3F STAB1 CPLX4 ABCA7 MAF SLFN5 OLIG1 NCF1C FGL2 RNF149 FOXO1 CDC42EP3 ACSL1

Down-regulated or lower (250):
AARS1, ABHD17C, AC004381.6, ACAP1, ACAT2, ACOT7, ACP6, ACTMAP, ADCK2, ADGRG5, ADM2, AIG1, AKR7A2, ALDH1L2, ANKLE1, ANKRD55, ARHGEF25, ARL6IP6, ARMH1, ASF1A, ASF1B, ATF4, ATIC, ATP8B3, B3GNT7,
B4GALT2, BLOC1S5-TXNDC5, BTBD2, C22orf46P, C5orf34, C8orf88, C9orf40, CA2, CACNA2D3, CAMK2B, CAV1, CBR4, CBS, CCDC106, CCDC34, CCDC90B, CCL22, CD19, CD302, CDC42EP1, CDC45, CDCA7L, CDK2, CDT1, CENPH,
CERS1, CFAP119, CHAF1A, CHAF1B, CHST14, CKAP4, CLN6, CNN3, CPNE7, CRISPLD1, CST7, CTDSPL, CTNNA2, CUX2, CYB5R2, CYB5R3, DESI1, DIPK1B, DLG4, DSN1, DUSP9, DUT, E2F1, EMILIN3, EML3,
ENTREP3, EPHB4, ERFE, ESRP1, ETV4, EXOC4, FADS2, FANCI, FBF1, FBLN1, FBXO4, FCHO1, FERMT1, FKBP9, FNTB, G6PC3, GALK1, GAMT, GDF11, GINS1, GINS3, GINS4, GLDC, GNA15, GNG4,
GPT2, GTPBP3, H2AC18, HMBS, HSD17B6, HSH2D, IGFBP4, IGSF8, IL12RB1, IL21R, ING5, INTS3, ISOC1, JAG2, KAT2A, KATNAL2, KCNQ4, KCTD15, KHK, KIF4A, KLK1, L3HYPDH, LAMP1, LAMP5, LAT2,
LEF1, LETMD1, LGALS12, LRRC34, LRRC42, LRRC45, MACROD1, MAP4K1, MCM2, MCM3, MCM5, MCM6, ME3, MEI1, MGAT4B, MLH1, MLST8, MRM1, MS4A3, MS4A6A, MSH5, MTFR2, MTHFD1, MYBL2, MYBPH,
MYH14, NABP2, NCF2, NCS1, NHSL3, NKD2, NPRL3, NRN1, NUDT8, OIP5, ORM1, OSTC, PACSIN3, PAF1, PALD1, PAQR4, PARP16, PAX5, PCCB, PHF14, PKMYT1, PLAC8, POLA2, PPP1R10, PPP1R14B,
PPP1R27, PRIM1, PRR19, PSAT1, PSPH, PYCR1, RAC3, RAD23A, RAD51, RAD51D, RAD54L, RASL11A, RHOF, RIBC2, RMDN1, RNASEH2B, ROBO3, RP11-568K15.1, RTN4R, RUBCNL, RUSF1, SARS2, SDC1, SEPTIN6, SERINC2,
SERPINB2, SFXN2, SIGLEC12, SKAP2, SLC17A9, SLC25A10, SLC2A4RG, SLC35F2, SLC37A4, SLC38A5, SLC6A9, SLIT1, SLX1B, SMG9, SMO, SORBS3, SPNS3, SPTB, ST3GAL4, STRADB, TCF7, TEAD4, TEC, TEDC2, TERT,
TFB1M, TGM4, TIMMDC1, TMEM38B, TMT1B, TRAP1, TRIM65, TSKU, TUB, TYMS, TYRO3, TYSND1, UBE2T, UGT3A2, UNG, UQCC2, USH1C, VARS1, VEGFB, VILL, WNT7B, XRCC3, ZC4H2, ZFP69, ZNF219
